Organism: Homo sapiens
Source: Enrichr library LINCS L1000 Chem Pert
Set type: genes differentially expressed after treatment with a drug or compound
Resource: https://clue.io/

Up-regulated or higher (120):
ALPK1, C6orf47, THAP11, APOE, NOP16, NPBWR2, DTNB, NR0B2, STIMATE, AMZ2, CEP72, DAPK1, ADH5, TRAP1, KRT5, CEP76, G6PC2, CNTN1, PTK2B, RFPL2, FAM13B, ZXDB, VWA7, ATP6V0A1, RITA1,
SOX11, NOTCH1, EIF3M, TBC1D1, PGAM1, RAP2A, HSPG2, CD40, ICAM3, BSPRY, CCDC25, TMEM258, EPS8, TRIM13, MAN2B1, HNF4G, THY1, RHOV, ITGA4, CUL5, HSP90B1, BTNL2, DVL1, CCNC, KIF5C,
ADCY2, DDX28, HMBS, ZXDC, STXBP2, CCDC59, BTF3P11, C11orf71, MPC2, CDH3, STX1A, TJAP1, SLC25A13, INF2, CNPPD1, AP2S1, CYP2J2, COL8A2, CAPN10, EZH1, IGHM, MNAT1, ASRGL1, ADAM10, ZNF586,
MELK, ANP32A, PRCP, PDGFRA, NPAS1, C5, ZWINT, DICER1, ADRA2C, ERLIN1, IFT122, CBLL1, PPARG, IGF1R, CCL25, UBQLN2, PKP3, CRYGB, CDV3, CALU, MAIP1, NREP, NOS3, CRYGC, NOX4,
CFH, NR0B1, ARID4B, HSPH1, DEPDC1, CDHR1, CYP2W1, HEMK1, PHGDH, ZWILCH, RPS6KB1, PGRMC1, NUSAP1, C2CD5, NPHP4, LINC00115, FN1, FBXL12, CHML, PTMA

Down-regulated or lower (102):
- ABCC6 (ATP binding cassette subfamily C member 6)
- ABCC8 (ATP binding cassette subfamily C member 8)
- ABHD5 (abhydrolase domain containing 5, lysophosphatidic acid acyltransferase)
- ADAM22 (ADAM metallopeptidase domain 22)
- ADD3 (adducin 3)
- ADK (adenosine kinase)
- ALDH9A1 (aldehyde dehydrogenase 9 family member A1)
- ALDOA (aldolase, fructose-bisphosphate A)
- AMDHD2 (amidohydrolase domain containing 2)
- ANGEL2 (angel homolog 2)
- ANK2 (ankyrin 2)
- APMAP (adipocyte plasma membrane associated protein)
- ARHGEF17 (Rho guanine nucleotide exchange factor 17)
- ARMCX6 (armadillo repeat containing X-linked 6)
- ASAP2 (ArfGAP with SH3 domain, ankyrin repeat and PH domain 2)
- ASB1 (ankyrin repeat and SOCS box containing 1)
- ATP2B1 (ATPase plasma membrane Ca2+ transporting 1)
- ATP9A (ATPase phospholipid transporting 9A)
- B3GALT1 (beta-1,3-galactosyltransferase 1)
- B3GAT3 (beta-1,3-glucuronyltransferase 3)
- BAD (BCL2 associated agonist of cell death)
- BAHD1 (bromo adjacent homology domain containing 1)
- BHLHE40 (basic helix-loop-helix family member e40)
- BLNK (B cell linker)
- BLOC1S1 (biogenesis of lysosomal organelles complex 1 subunit 1)
- CAPN1 (calpain 1)
- CARD10 (caspase recruitment domain family member 10)
- CASK (calcium/calmodulin dependent serine protein kinase)
- CCDC33 (coiled-coil domain containing 33)
- CCDC40 (coiled-coil domain 40 molecular ruler complex subunit)
- CCL5 (C-C motif chemokine ligand 5)
- CD3E (CD3 epsilon subunit of T-cell receptor complex)
- CD47 (CD47 molecule)
- CDC14B (cell division cycle 14B)
- CDK16 (cyclin dependent kinase 16)
- CDKN2D (cyclin dependent kinase inhibitor 2D)
- CFLAR (CASP8 and FADD like apoptosis regulator)
- CHERP (calcium homeostasis endoplasmic reticulum protein)
- CHKB (choline kinase beta)
- CHN2 (chimerin 2)
- CLEC1B (C-type lectin domain family 1 member B)
- CLEC2B (C-type lectin domain family 2 member B)
- COPB2 (coat protein complex I subunit beta 2)
- COPZ1 (coat protein complex I subunit zeta 1)
- CTTN (cortactin)
- DAXX (death domain associated protein)
- DCAF8 (DDB1 and CUL4 associated factor 8)
- DCP1A (decapping mRNA 1A)
- DCPS (decapping enzyme, scavenger)
- DEGS1 (delta 4-desaturase, sphingolipid 1)
- DLK1 (delta like non-canonical Notch ligand 1)
- DPYD (dihydropyrimidine dehydrogenase)
- DRD1 (dopamine receptor D1)
- DSCR4 (Down syndrome critical region 4)
- EFCAB11 (EF-hand calcium binding domain 11)
- EGFR (epidermal growth factor receptor)
- EHMT1 (euchromatic histone lysine methyltransferase 1)
- ELMO1 (engulfment and cell motility 1)
- ELSPBP1 (epididymal sperm binding protein 1)
- ENPP1 (ectonucleotide pyrophosphatase/phosphodiesterase 1)
- EPAS1 (endothelial PAS domain protein 1)
- EYA2 (EYA transcriptional coactivator and phosphatase 2)
- FAT1 (FAT atypical cadherin 1)
- FDFT1 (farnesyl-diphosphate farnesyltransferase 1)
- FMO2 (flavin containing dimethylaniline monoxygenase 2)
- H2BC8 (H2B clustered histone 8)
- HESX1 (HESX homeobox 1)
- HGF (hepatocyte growth factor)
- HLA-DMA (major histocompatibility complex, class II, DM alpha)
- HLA-DRA (major histocompatibility complex, class II, DR alpha)
- HROB (homologous recombination factor with OB-fold)
- IFT74 (intraflagellar transport 74)
- IPO13 (importin 13)
- KIF14 (kinesin family member 14)
- LINC01565 (long independently transcribed non-coding RNA 1565)
- LPGAT1 (lysophosphatidylglycerol acyltransferase 1)
- LRFN4 (leucine rich repeat and fibronectin type III domain containing 4)
- LSR (lipolysis stimulated lipoprotein receptor)
- MYDGF (myeloid derived growth factor)
- NENF (neudesin neurotrophic factor)
- NOSIP (nitric oxide synthase interacting protein)
- OGDH (oxoglutarate dehydrogenase)
- OXCT1 (3-oxoacid CoA-transferase 1)
- PCM1 (pericentriolar material 1)
- PGM1 (phosphoglucomutase 1)
- POLD4 (DNA polymerase delta 4, accessory subunit)
- PRUNE1 (prune exopolyphosphatase 1)
- PTGS1 (prostaglandin-endoperoxide synthase 1)
- PUM2 (pumilio RNA binding family member 2)
- PUS7L (pseudouridine synthase 7 like)
- RAB3GAP2 (RAB3 GTPase activating non-catalytic protein subunit 2)
- RAC2 (Rac family small GTPase 2)
- RPAP1 (RNA polymerase II associated protein 1)
- RPN1 (ribophorin I)
- RRN3 (RNA polymerase I transcription factor RRN3)
- SESN1 (sestrin 1)
- STAT5B (signal transducer and activator of transcription 5B)
- TMEM230 (transmembrane protein 230)
- ZSCAN12 (zinc finger and SCAN domain containing 12)
- ZSCAN16 (zinc finger and SCAN domain containing 16)
- ZYX (zyxin)
- ZZEF1 (zinc finger ZZ-type and EF-hand domain containing 1)

Gene set: CPC005 A549 6H-manumycin a-10.0
